Organism: Homo sapiens
Source: Harmonizome dataset CMAP Signatures of Differentially Expressed Genes for Small Molecules
Set type: small molecule perturbation
Association: gene-small molecule associations by differential expression of gene following small molecule perturbation
Measurement: gene expression by microarray

Increased expression (99):
- ACSBG1 (acyl-CoA synthetase bubblegum family member 1)
- ADM (adrenomedullin)
- AHNAK2 (AHNAK nucleoprotein 2)
- AKAP12 (A-kinase anchoring protein 12)
- ALDOC (aldolase, fructose-bisphosphate C)
- ARMCX2 (armadillo repeat containing X-linked 2)
- ASAP3 (ArfGAP with SH3 domain, ankyrin repeat and PH domain 3)
- ATOSB (atos homolog B)
- BEX4 (brain expressed X-linked 4)
- CA5B (carbonic anhydrase 5B)
- CCNA1 (cyclin A1)
- CDC42EP3 (CDC42 effector protein 3)
- CDKN1C (cyclin dependent kinase inhibitor 1C)
- CDKN2D (cyclin dependent kinase inhibitor 2D)
- CEP112 (centrosomal protein 112)
- CLGN (calmegin)
- CLMN (calmin)
- CXADR (CXADR cell adhesion molecule)
- CYLD (CYLD lysine 63 deubiquitinase)
- CYP46A1 (cytochrome P450 family 46 subfamily A member 1)
- DHRS2 (dehydrogenase/reductase 2)
- DIXDC1 (DIX domain containing 1)
- DNAI7 (dynein axonemal intermediate chain 7)
- DNAJB4 (DnaJ heat shock protein family (Hsp40) member B4)
- DNAJC12 (DnaJ heat shock protein family (Hsp40) member C12)
- DNAJC6 (DnaJ heat shock protein family (Hsp40) member C6)
- DPYSL4 (dihydropyrimidinase like 4)
- EFNA3 (ephrin A3)
- ELOVL4 (ELOVL fatty acid elongase 4)
- EPOR (erythropoietin receptor)
- FAM13A (family with sequence similarity 13 member A)
- FKBP1B (FKBP prolyl isomerase 1B)
- FSCN1 (fascin actin-bundling protein 1)
- FYN (FYN proto-oncogene, Src family tyrosine kinase)
- GABARAPL1 (GABA type A receptor associated protein like 1)
- GEM (GTP binding protein overexpressed in skeletal muscle)
- GLDC (glycine decarboxylase)
- GLRX (glutaredoxin)
- GRK5 (G protein-coupled receptor kinase 5)
- HEY1 (hes related family bHLH transcription factor with YRPW motif 1)
- HOXA1 (homeobox A1)
- IFIT1 (interferon induced protein with tetratricopeptide repeats 1)
- ITM2C (integral membrane protein 2C)
- KIF21B (kinesin family member 21B)
- KIF5C (kinesin family member 5C)
- KLHL24 (kelch like family member 24)
- LIMA1 (LIM domain and actin binding 1)
- LYST (lysosomal trafficking regulator)
- MAPRE2 (microtubule associated protein RP/EB family member 2)
- MLF1 (myeloid leukemia factor 1)
- MMD (monocyte to macrophage differentiation associated)
- NAP1L3 (nucleosome assembly protein 1 like 3)
- NEAT1 (nuclear paraspeckle assembly transcript 1)
- NPC1 (NPC intracellular cholesterol transporter 1)
- NUDT11 (nudix hydrolase 11)
- NXPE3 (neurexophilin and PC-esterase domain family member 3)
- PADI3 (peptidyl arginine deiminase 3)
- PBXIP1 (PBX homeobox interacting protein 1)
- PEG10 (paternally expressed 10)
- PIK3CD (phosphatidylinositol-4,5-bisphosphate 3-kinase catalytic subunit delta)
- PLCD1 (phospholipase C delta 1)
- PMEL (premelanosome protein)
- PRKCI (protein kinase C iota)
- PRPH (peripherin)
- RAI2 (retinoic acid induced 2)
- RGL1 (ral guanine nucleotide dissociation stimulator like 1)
- RGS2 (regulator of G protein signaling 2)
- RNASE4 (ribonuclease A family member 4)
- RND1 (Rho family GTPase 1)
- RPL3L (ribosomal protein L3 like)
- RUNDC3B (RUN domain containing 3B)
- SAT1 (spermidine/spermine N1-acetyltransferase 1)
- SELENOP (selenoprotein P)
- SERPINB5 (serpin family B member 5)
- SERPINB9 (serpin family B member 9)
- SERPINI1 (serpin family I member 1)
- SH3GL3 (SH3 domain containing GRB2 like 3, endophilin A3)
- SHFL (shiftless antiviral inhibitor of ribosomal frameshifting)
- SIRT4 (sirtuin 4)
- SLC17A7 (solute carrier family 17 member 7)
- SLC30A3 (solute carrier family 30 member 3)
- ST3GAL5 (ST3 beta-galactoside alpha-2,3-sialyltransferase 5)
- STON1 (stonin 1)
- STXBP1 (syntaxin binding protein 1)
- SYT11 (synaptotagmin 11)
- TBXA2R (thromboxane A2 receptor)
- TIMP3 (TIMP metallopeptidase inhibitor 3)
- TMCC2 (transmembrane and coiled-coil domain family 2)
- TMEM45A (transmembrane protein 45A)
- TMOD2 (tropomodulin 2)
- TNIK (TRAF2 and NCK interacting kinase)
- ULBP2 (UL16 binding protein 2)
- WDR19 (WD repeat domain 19)
- WIPI1 (WD repeat domain, phosphoinositide interacting 1)
- ZBTB18 (zinc finger and BTB domain containing 18)
- ZCCHC24 (zinc finger CCHC-type containing 24)
- ZDHHC11 (zDHHC palmitoyltransferase 11)
- ZNF10 (zinc finger protein 10)
- ZNF204P (zinc finger protein 204, pseudogene)

Decreased expression (100):
- KCTD15 (potassium channel tetramerization domain containing 15)
- GTF2IRD1 (GTF2I repeat domain containing 1)
- CNGB3 (cyclic nucleotide gated channel subunit beta 3)
- LY6G5C (lymphocyte antigen 6 family member G5C)
- IRS1 (insulin receptor substrate 1)
- NPY5R (neuropeptide Y receptor Y5)
- MEPCE (methylphosphate capping enzyme)
- HAMP (hepcidin antimicrobial peptide)
- SNHG20 (small nucleolar RNA host gene 20)
- TRIM8 (tripartite motif containing 8)
- RAD51D (RAD51 paralog D)
- TDRD3 (tudor domain containing 3)
- SLC29A2 (solute carrier family 29 member 2)
- CHKB (choline kinase beta)
- UBXN8 (UBX domain protein 8)
- KEAP1 (kelch like ECH associated protein 1)
- MYC (MYC proto-oncogene, bHLH transcription factor)
- FOXA1 (forkhead box A1)
- TSKU (tsukushi, small leucine rich proteoglycan)
- ADNP (activity dependent neuroprotector homeobox)
- XBP1 (X-box binding protein 1)
- FAAP24 (FA core complex associated protein 24)
- COIL (coilin)
- PPAN (peter pan homolog)
- FJX1 (four-jointed box kinase 1)
- MSL1 (MSL complex subunit 1)
- SMG9 (SMG9 nonsense mediated mRNA decay factor)
- TMEM268 (transmembrane protein 268)
- CTCF (CCCTC-binding factor)
- DKK1 (dickkopf Wnt signaling pathway inhibitor 1)
- TRIM16 (tripartite motif containing 16)
- DEAF1 (DEAF1 transcription factor)
- WDR74 (WD repeat domain 74)
- CIAO3 (cytosolic iron-sulfur assembly component 3)
- GTF2I (general transcription factor IIi)
- AKAP8 (A-kinase anchoring protein 8)
- ZHX2 (zinc fingers and homeoboxes 2)
- ZFP36L2 (ZFP36 like 2 zinc finger CCCH-type)
- DHRS3 (dehydrogenase/reductase 3)
- POGK (pogo transposable element derived with KRAB domain)
- EGR3 (early growth response 3)
- NR2F6 (nuclear receptor subfamily 2 group F member 6)
- ZNF710 (zinc finger protein 710)
- B9D2 (B9 domain containing 2)
- GPR87 (G protein-coupled receptor 87)
- GABPB1 (GA binding protein transcription factor subunit beta 1)
- TLCD3A (TLC domain containing 3A)
- LRFN4 (leucine rich repeat and fibronectin type III domain containing 4)
- ZNF219 (zinc finger protein 219)
- ZNF692 (zinc finger protein 692)
- CCND1 (cyclin D1)
- RASGRP1 (RAS guanyl releasing protein 1)
- NUAK1 (NUAK family kinase 1)
- SLC29A3 (solute carrier family 29 member 3)
- RBM23 (RNA binding motif protein 23)
- SRSF4 (serine and arginine rich splicing factor 4)
- FAM30A (family with sequence similarity 30 member A)
- KAT6B (lysine acetyltransferase 6B)
- MTA2 (metastasis associated 1 family member 2)
- LMNB1 (lamin B1)
- SREK1 (splicing regulatory glutamic acid and lysine rich protein 1)
- SEMA4C (semaphorin 4C)
- SH2D4A (SH2 domain containing 4A)
- SLC6A14 (solute carrier family 6 member 14)
- AP5S1 (adaptor related protein complex 5 subunit sigma 1)
- INHBB (inhibin subunit beta B)
- SLC35C1 (solute carrier family 35 member C1)
- LTBR (lymphotoxin beta receptor)
- SOX12 (SRY-box transcription factor 12)
- ZFX (zinc finger protein X-linked)
- ZIC1 (Zic family zinc finger 1)
- ZNF787 (zinc finger protein 787)
- SUV39H1 (SUV39H1 histone lysine methyltransferase)
- KAT2A (lysine acetyltransferase 2A)
- FOXC1 (forkhead box C1)
- GATA3 (GATA binding protein 3)
- ZFHX3 (zinc finger homeobox 3)
- CTDSP1 (CTD small phosphatase 1)
- ZBTB1 (zinc finger and BTB domain containing 1)
- BANP (BTG3 associated nuclear protein)
- GMEB1 (glucocorticoid modulatory element binding protein 1)
- COA7 (cytochrome c oxidase assembly factor 7)
- MYD88 (MYD88 innate immune signal transduction adaptor)
- UBTF (upstream binding transcription factor)
- TRIB3 (tribbles pseudokinase 3)
- ACKR3 (atypical chemokine receptor 3)
- KCNN4 (potassium calcium-activated channel subfamily N member 4)
- METTL8 (methyltransferase 8, tRNA N3-cytidine)
- ITPKB (inositol-trisphosphate 3-kinase B)
- PHLDA3 (pleckstrin homology like domain family A member 3)
- PPRC1 (PPARG related coactivator 1)
- ZNF573 (zinc finger protein 573)
- TRMT2A (tRNA methyltransferase 2A)
- YJU2 (YJU2 splicing factor homolog)
- PTPN9 (protein tyrosine phosphatase non-receptor type 9)
- TSSC4 (tumor suppressing subtransferable candidate 4)
- ZNHIT2 (zinc finger HIT-type containing 2)
- STC2 (stanniocalcin 2)
- CBFA2T3 (CBFA2/RUNX1 partner transcriptional co-repressor 3)
- IRX5 (iroquois homeobox 5)

Gene set: trichostatin A-4768
